Gene set: Islets akita transcriptome controls age, PMC6294551 (Table1)
Species: Homo sapiens
Database: Enrichr library Table Mining of CRISPR Studies
Study: PMC6294551
Set type: hits from tables of published CRISPR screens

Genes (57):
- MIF (macrophage migration inhibitory factor)
- CNR1 (cannabinoid receptor 1)
- GNG4 (G protein subunit gamma 4)
- OSGIN1 (oxidative stress induced growth inhibitor 1)
- CHRM3 (cholinergic receptor muscarinic 3)
- ASCL1 (achaete-scute family bHLH transcription factor 1)
- VGF (VGF nerve growth factor inducible)
- WNT4 (Wnt family member 4)
- NPY (neuropeptide Y)
- GDF15 (growth differentiation factor 15)
- GSTP1 (glutathione S-transferase pi 1)
- RORC (RAR related orphan receptor C)
- BDNF (brain derived neurotrophic factor)
- RGN (regucalcin)
- CD44 (CD44 molecule (IN blood group))
- HERPUD1 (homocysteine inducible ER protein with ubiquitin like domain 1)
- BMPR1B (bone morphogenetic protein receptor type 1B)
- RELT (RELT TNF receptor)
- DNAJC3 (DnaJ heat shock protein family (Hsp40) member C3)
- MAFA (MAF bZIP transcription factor A)
- KLF11 (KLF transcription factor 11)
- PCSK1 (proprotein convertase subtilisin/kexin type 1)
- VDR (vitamin D receptor)
- DDIT3 (DNA damage inducible transcript 3)
- GPR119 (G protein-coupled receptor 119)
- FGB (fibrinogen beta chain)
- TPCN2 (two pore segment channel 2)
- GNG12 (G protein subunit gamma 12)
- HSPA5 (heat shock protein family A (Hsp70) member 5)
- CREB3L1 (cAMP responsive element binding protein 3 like 1)
- PYCR1 (pyrroline-5-carboxylate reductase 1)
- DUSP1 (dual specificity phosphatase 1)
- PDE3A (phosphodiesterase 3A)
- CARD14 (caspase recruitment domain family member 14)
- MANF (mesencephalic astrocyte derived neurotrophic factor)
- VIP (vasoactive intestinal peptide)
- BMP3 (bone morphogenetic protein 3)
- TXNIP (thioredoxin interacting protein)
- IQGAP1 (IQ motif containing GTPase activating protein 1)
- SLC2A2 (solute carrier family 2 member 2)
- UCN3 (urocortin 3)
- ATP2A2 (ATPase sarcoplasmic/endoplasmic reticulum Ca2+ transporting 2)
- IGSF11 (immunoglobulin superfamily member 11)
- DAPK1 (death associated protein kinase 1)
- PTPRN (protein tyrosine phosphatase receptor type N)
- DLC1 (DLC1 Rho GTPase activating protein)
- MPZ (myelin protein zero)
- SYT5 (synaptotagmin 5)
- CREM (cAMP responsive element modulator)
- SYTL4 (synaptotagmin like 4)
- TLE1 (TLE family member 1, transcriptional corepressor)
- GSTZ1 (glutathione S-transferase zeta 1)
- PROC (protein C, inactivator of coagulation factors Va and VIIIa)
- NUCB1 (nucleobindin 1)
- VCL (vinculin)
- RASGRF2 (Ras protein specific guanine nucleotide releasing factor 2)
- CHGB (chromogranin B)
